AA-45-AA67_0.1uM
Homo sapiens, Harmonizome dataset NIBR DRUG-seq U2OS MoA Box Gene Expression Profiles

Dose=0.1uM, Fluorouracil, thymidylate synthase targeting TYMS (Novartis, 3385)

Link: https://pubchem.ncbi.nlm.nih.gov/compound/3385
Set type: drug perturbation
Association: gene-drug perturbation associations by differential expression of gene following drug perturbation
Measurement: gene expression by RNA-seq

Increased expression (18):
- CDC20 (cell division cycle 20)
- UBC (ubiquitin C)
- NDUFA11 (NADH:ubiquinone oxidoreductase subunit A11)
- RPL18A (ribosomal protein L18a)
- FAU (FAU ubiquitin like and ribosomal protein S30 fusion)
- HHATL (hedgehog acyltransferase like)
- RPS15 (ribosomal protein S15)
- ATP13A5 (ATPase 13A5)
- RPL37A (ribosomal protein L37a)
- S100A2 (S100 calcium binding protein A2)
- NDUFA9 (NADH:ubiquinone oxidoreductase subunit A9)
- RPL18 (ribosomal protein L18)
- NDUFB10 (NADH:ubiquinone oxidoreductase subunit B10)
- GSTP1 (glutathione S-transferase pi 1)
- S100A6 (S100 calcium binding protein A6)
- COX8A (cytochrome c oxidase subunit 8A)
- MYL2 (myosin light chain 2)
- POLR2E (RNA polymerase II, I and III subunit E)

Decreased expression (9):
SMU1, RAB3GAP1, FAF2, FKBP3, PGAM4, DHRS2, MAGED1, TMEM14B, TAF7
